# CDKN2B

Organism: Homo sapiens
Source: Harmonizome dataset LINCS L1000 CMAP CRISPR Knockout Consensus Signatures
Set type: gene perturbation
Association: gene-gene associations by differential expression of gene A following perturbation of gene B
Measurement: gene expression by L1000 assay

cyclin-dependent kinase inhibitor 2B (p15, inhibits CDK4). This gene lies adjacent to the tumor suppressor gene CDKN2A in a region that is frequently mutated and deleted in a wide variety of tumors. This gene encodes a cyclin-dependent kinase inhibitor, which forms a complex with CDK4 or CDK6, and prevents the activation of the CDK kinases, thus the encoded protein functions as a cell growth regulator that controls cell cycle G1 progression. The expression of this gene was found to be dramatically induced by TGF beta, which suggested its role in the TGF beta induced growth inhibition. Two alternatively spliced transcript variants of this gene, which encode distinct proteins, have been reported. [provided by RefSeq, Jul 2008] (NCBI Entrez Gene Database, 1030)

Increased expression (249):
A2M, LMO3, SFTPB, RPS4Y1, RGS5, NELL2, HOPX, ANOS1, REEP1, SFTPA2, CD99, LUM, MMP2, DNAJA3, VPS72, GNAS, PAFAH1B1, DPYSL3, MFAP4, FGG, PCP4, KIF20A, SFTPC, CXCR4, CPS1,
MYH11, SOX11, C4BPA, MTUS1, CDCA3, SPARCL1, FOXF1, DES, TMSB15A, L1CAM, LIMCH1, CD40, CXADR, FASN, SIRT3, CXCL14, RAD51AP1, SRSF1, CADM1, SFTPD, NUDT9, PON3, AURKB, MAOA, SYNM,
LGALS3BP, GABRE, NKX2-1, HNRNPA3, MPZL2, DSG1, ATAD2, TMEM204, CALML5, DHFR, RUFY3, SLCO4A1, TENT4A, HACD3, GPC3, TOP2A, CLEC2B, ADGRF5, ASF1B, SLBP, SLIT2, SPC25, RARRES2, EIF4G1, KRT1,
USP13, LPCAT1, C1QA, BCHE, KCNK3, CALCA, EEF1A2, TNS1, MSX1, CXCL9, TIMP3, SEPTIN10, FCN3, RASL12, AOC3, PMM2, NPEPL1, FGFR1, FBXO21, FOXM1, KIF14, MYBL2, PLA2G2A, TGM2, C7,
ARG2, MKI67, GRB14, GSTT1, GRHPR, OLFM1, ASPM, PKD1P1, BCLAF1, CDC42BPB, SMARCC2, ERBB3, PNN, MYH10, SRP9, HYOU1, RHOA, KDM5D, USP7, SPARC, TLE2, CD93, MAGEA12, ZNF750, MFAP2,
PBX1, CANX, PCMTD2, DCHS1, CCT5, ADIPOR2, RBM6, RNF130, UBAP2L, SCGB1A1, PCNA, PER3, VWF, IMPA2, ATP2A2, NIT1, SLC35E2B, CENPF, MAN2A1, HLA-DPA1, CHKB, PTGIS, PTCH1, NCAPG, FXYD6,
AKR1B10, OIP5, SRSF4, FHL1, SPINK5, LIG1, CES1, CPE, GSTA4, MGP, EXO1, NCAPD2, CELSR1, CYP2B6, HBB, HSPG2, CDC45, CNPY3, ID1, CEACAM6, ZBED1, MOXD1, SDHA, ACD, PLCB4,
MYO5C, MAP7, PTP4A3, CTNNBIP1, HOXB6, CACNA2D2, TACC3, ADAMTSL3, NVL, RETREG1, MCM3, RET, HSP90B1, TPI1, VCP, FBXO5, NRN1, STON1, KIF23, KIF18B, TGFB1, MCCC2, RBPJ, NSD2, SCNN1A,
RBM5, SCD5, DMD, STAT3, TIMELESS, AKT1, PDE3B, SNX5, EFNA1, TSPAN8, IMMT, KLHDC2, FOCAD, RERE, TARDBP, TSPAN13, PMF1, FABP4, ACTG2, ARL5A, FOXF2, BCAP31, LY6D, ORC1, CALML3,
SRSF6, FRS2, MBL2, FGA, SUB1, KMT5A, HELLS, NPIPA1, CALCB, IL13RA2, MAEA, SRM, PDLIM3, HTATSF1, ELP1, ORM1, NT5DC2, PRELID3B, SDHAP1, TACC2, RGCC, SETBP1, HSPB3, VWA1

Decreased expression (248):
LCN2, ANPEP, TIMM22, RGS4, CXCL8, S100A8, GADD45A, SERPINB2, S100A9, PITX3, HTRA1, THBS1, LTF, KRT19, PTGER4, ADD3, TRIB2, SERPINE2, BAMBI, BASP1, CXCL3, CSTA, ALCAM, TUBB2A, AOC1,
LYN, RCAN1, PROM1, CXCL1, NT5E, EMX2, BIK, PDZK1IP1, PTK2B, MYB, SMURF2, SNCA, DACT1, RNF167, NAV3, IFI6, H2AC6, CALB1, CYP1B1, CA12, AKAP12, GABRP, PLAU, GALNT1, PLK2,
TCN1, ADIRF, CCNA1, PENK, PRKAR2B, MAMLD1, DUSP5, FTH1, GLIPR1, BTK, ZBTB10, OAT, SFRP4, TNFAIP6, PHLDA1, LGALS3, TSPO, KLK10, BCL2A1, ATF3, TNFAIP3, HERC6, IFI27, GATM, DEFB1,
FAM171A1, EFHD1, IFIT3, MT1E, UBE2L6, EFNB2, SCGB2A1, CXCL5, SERPINI1, MCTP1, WT1, ZNF91, DPEP1, NPC2, RRAGD, PLAAT4, INSL3, H2BC5, PPBP, RASGRP1, GPX1, CXCL12, SLC15A2, CFB, VCAM1,
ZEB2, CDKN1A, PDLIM4, IFITM2, PLAUR, MMP9, ACP5, TRIM29, MAFF, PLEKHF2, ANXA1, CTSD, LY75, MICB, IL6R, CAPG, CORO2B, TGFA, PSTPIP2, MAL, HMOX1, SRGN, UGCG, CLDN10, BBOX1,
KRT23, MT1X, ADAMTS1, VAV3, VTCN1, FOS, EVI2A, SLC44A4, SAT1, MFAP3L, GPNMB, EAF2, PTGES, PSMB9, RIPK2, KLF10, RECK, FSCN1, CCL20, MGAM, ARMCX1, GLDC, AK4, APOBEC3G, CDK14,
GBE1, ICAM2, CRYAB, INHBA, NEU1, HDAC9, ASRGL1, FAR2, GPR137B, PLAT, ARHGEF2, ATP8B4, DNAJC6, GRAMD2B, HSD11B2, MDK, IRF1, FMO1, NID2, DAB2, TXLNA, SERPINB1, IFIT5, H1-2, CD58,
BTF3P11, PTGS2, RALA, SCGB2A2, CDC20, IFIT1, PPM1H, SPART, ENC1, BST1, KYNU, SLCO4C1, TRAPPC6A, ARL4C, CD59, FJX1, IFIH1, ERAP2, S100A12, TRIP6, GALC, FGFR4, UPP1, KLF2, AKR1C3,
CRABP2, RSAD2, RTP4, DRC9, PABPC4, RHOBTB1, SLC38A6, BPI, MT1G, NMRK1, CSF2RB, FXYD2, DOK5, TNNT1, BCL2L1, CAPN1, UROD, YPEL5, RND3, NCF2, SSR3, IGFBP6, ITGA4, MAP2K3, SCGB1D2,
FKBP1B, MT1F, KLK6, TPBG, HIVEP2, TRIM8, NFIL3, PPP1R15A, CHST7, PHLDA2, AKR1B1, ADAMTS5, P4HA1, PRR5L, ANXA2P2, EYA2, CMAHP, DEPTOR, MARCKS, REG1A, PTPRD, BTG1, P2RX5

Link: https://ncbi.nlm.nih.gov/gene/1030
